BAG2
Homo sapiens, Enrichr library LINCS L1000 CRISPR KO Consensus Sigs

Set type: genes differentially expressed after knockdown, knockout, mutation or overexpression of the named gene
Resource: https://maayanlab.cloud/sigcom-lincs/#/Download

Up-regulated or higher (244):
ABCC3, ACAT2, ADCY1, ADGRG6, ADO, AGR2, AKR7A3, ALDH2, AMIGO2, ANXA10, APOC1, ARHGAP22, ARTN, ASRGL1, ATP8B1, AXL, BAD, BCAT2, BCL2, BLNK, BPIFA1, BUB3, CA9, CACNA2D2, CALCA,
CALCB, CASP2, CASP6, CBX5, CCDC68, CCP110, CD1B, CD1E, CD320, CDCA4, CDH11, CEACAM5, CEBPA, CGA, CHEK2, CIT, CLN8, CNPY3, COL10A1, COL4A3, COMP, CPB1, CPM, CRIP1, CRLF1,
CSNK1E, CTBP2, CYBA, CYP26A1, CYP39A1, DACT1, DDAH1, DDX21, DDX3Y, DHFR, DIP2A, DNMT1, DPP4, DPY19L1, DPYSL2, DTX4, DUOX2, EEF1D, EFHD2, EIF1AY, EIF5A, ELAC2, ESR1, EZR, FA2H,
FADS1, FAIM, FAM149A, FBN2, FBP1, FBXO11, FBXW12, FST, FUT8, GAL, GAL3ST1, GALNT6, GATA6, GGTLC1, GLA, GRAMD4, GTPBP8, GTSE1, GUSB, HAUS2, HBS1L, HDAC1, HELLS, HIP1, HK2,
HNRNPA1, HNRNPA2B1, HNRNPA3, HNRNPL, HOXA5, HOXB6, HOXC6, HS3ST1, HYI, HYOU1, IGFBP6, IMPA2, INSR, IPO13, IPO9, IRX5, ISYNA1, KCNE4, KCNJ15, KCNK12, KCNS3, KDM5D, KIAA0319L, KIAA0930, KIF1A,
KRT8, LEFTY1, LGALS4, LGR4, LITAF, LMNB2, LPAR1, LPCAT1, LRP2, LRP8, LSM5, LUC7L3, LYN, MAP3K5, MAP7, MAPT, MBOAT7, MBP, MMP15, MOAP1, MOCOS, MSANTD2, MTCL1, MUC2, MUC4,
MYBL1, MYBPC2, NDRG1, NEFH, NID2, NOTCH2NLA, NPIPB3, NPTX2, NRXN2, NTS, NUP107, NVL, OLFM1, P3H2, PAPSS2, PDIA4, PDZD8, PHACTR2, PKP2, PLAAT3, PLLP, PLOD2, PRR11, PTP4A2, PTPN13,
PTPRD, PTPRE, PXDN, PYGL, RAB20, RAB25, RABEP2, RAD21, RAP1GAP2, RETREG1, RGS5, RNF128, RNH1, RPS4Y1, S100A4, SFPQ, SFRP4, SGK1, SHB, SHMT1, SIVA1, SLC17A3, SLC20A1, SLC35D1, SLC38A1,
SLC3A1, SLC47A1, SNRPE, SPATA20, SPATA7, SPINK1, SPINK2, SPINK4, SPINT2, SPRY2, SPRY4, STAR, STK39, STS, SYNJ2, TARDBP, TBXAS1, TERF1, TFF1, TFF2, TFF3, TG, TIMM22, TMBIM4, TMBIM6,
TMEM63A, TPSAB1, TRA2A, TST, TTC39A, TUBGCP3, TXLNA, UGT2B15, USH1C, VAMP1, VNN1, VPREB3, VWA1, WASHC4, WSB1, ZBTB20, ZNF160, ZNF611, ZNF721

Down-regulated or lower (245):
MS4A4A, ALOX5AP, ATP6V1C1, GBP1, CXCL10, ATXN1, ITK, CETN2, DST, USP18, IFI30, GGH, FOSL2, MAGEA12, RTN2, FXYD3, ADAMTS5, MXRA7, MCL1, KRT15, ARL4A, C1QA, SLC5A6, PIP5K1A, TAPBP,
PLCB1, RGS2, KRT17, LYPD3, FGF13, SERPINB2, CP, HSPA1A, TUBB2B, AMDHD2, SORT1, PSMD3, HERC6, S100P, KRT16, MAGEA3, BAMBI, ALAS2, NFATC3, RANBP9, AKAP8L, RBKS, S100A7, GSTA4, CYP1A1,
FKBP11, KLK5, NBAS, DEFB1, GEM, CXCL13, RPS5, DAXX, IFIT1, CST7, AREG, CRABP2, CD69, SPRR1B, RASGRP1, SLC4A1, EREG, CX3CL1, LMCD1, LMO4, ABHD4, CAP2, SLPI, HK1, IFI44L,
WIPI1, KLHL24, ATF3, IL1RN, S100A2, SMYD2, FBXL12, HSPB1, LPIN1, GABARAPL2, IDS, ASS1, RGCC, MARCKS, BTG3, GRB7, PALLD, SPCS1, EMC3, EGR3, PLTP, QPRT, RNF144A, LAPTM4B, MAGEA6,
LRRC17, PEA15, VSIG4, PNRC1, AQP3, FABP4, CCL4, LYPD1, PSMB9, GPM6B, GIMAP6, TMOD1, SFRP1, CFB, GPNMB, KRT5, HLA-DRB1, ENTPD1, AMZ2, SGCE, FOSB, KRT6B, IVNS1ABP, MPP1, WDR26,
TAC1, CLCA2, PI3, RDX, MUC16, RRAGD, HACD1, IL1B, CXCL11, C5AR1, NCALD, DRC9, EGFL6, CAST, ADH1B, HSPH1, PCK1, C1S, NAB1, GTF3C3, DEPP1, STAB1, RELB, NUDT9, IRF6,
MLF1, MEIS1, ZIC1, S100A8, MX1, CD36, ZBED2, ABAT, ISG15, PON2, CYBRD1, HOMER1, HLF, ID3, TM4SF1, SELL, LTF, CD59, TSPAN7, DSP, INPP4B, OXTR, SNAI2, RAB9A, IFI27,
ITGAL, VAMP5, GPR171, LYST, SPARCL1, MSMO1, MAGEA1, RNF167, TMEM100, JCHAIN, EDNRB, SIAH2, PDLIM2, TSC22D1, IL2RB, EGR1, G6PD, PHLDA1, EMP1, ATOX1, IFI35, CEACAM1, ATF7IP, IFIH1, TRIM29,
GABRP, KIFAP3, PRAME, BAG2, RSAD2, CCL5, RGS1, PFN2, ID4, GIMAP4, S100A9, KLF9, BTN3A2, KYNU, CSNK2B, LPL, GNAS, LAMP3, STOM, PTX3, IFI44, SOX9, PER1, BCL2A1, KRT6A,
NRN1, LRRN3, CHN1, PTGS2, SST, BTN3A3, ARHGEF3, RCAN1, DPH5, AKAP12, KRT14, S100A14, ADAMTS1, HTRA2, XPO7, TUBB2A, UBE2E3, IL2RA, CLDN8, SMAD1
